# Stavudine-1120 uM in DMSO-Rat-Primary rat hepatocytes-1d

Organism: Rattus norvegicus
Source: Enrichr library DrugMatrix
Set type: genes differentially expressed in rat or human cells and tissues after a compound
Resource: https://ntp.niehs.nih.gov/drugmatrix/

Up-regulated or higher (236):
Plk2 Arhgap21 Gsta2 Ap2m1 Alb Pals1 Kdelr2 Dnaja2 Cxcl1 Gar1 Bag2 Snrpb Odc1 Brd2 Vdac2 Rpl23 Ube2g2 Nsun2 Impact Taldo1 Nqo1 Cdkn1a Pdrg1 Cdv3l1 Tes
Psmd5 Med10 Anxa5 Xpo1 Psma5 Trim27 Zc3h15-ps3 Capn15 Hmgcr Etf1 Pnpla2 Akap17a Sms Serp1 Cops4 Abhd2 Ldha Sft2d1 Ugt2b15 Rassf1 Tmem41a Apoe Cnot9 Mag Ubqln1
Ibsp Glod5 Oser1 Ccng1 Ankrd13c Tnfrsf12a Slc48a1 Emc3 Baz1a Smad5 Abcc2 Tardbp Gsk3b Bzw1 Hspa8 Afg3l2 Fat1 Fosl1 Psmb3 Pgrmc1 Fth1 Atf3 Dynll1 Arih1 Ugdh
Abi1 Arl6ip5 Rps15 Sod1 A2m Larp4b Psmb4 Cops9 Psmd11 Pdia4 Ran Dnajb9 Pelo Ube2b Eef1b2 Kansl2 Uso1 Osgin1 Ttc1 Slc35f5 Hspb8 Cox19 Map2k5 Hnrnpf Gstp1
Rad23b Fkbp1a Dusp5 Srxn1 Phb2 Eif4a1 Adm Dohh Eif3g Btg3 Dnajc3 Pts Timcc Crem Pvr Trim28 Isg20l1 Psma6 RGD1563521 Rab11a Gsr Psma2 Rps6 Tcp1 Prps1
Gspt1 Kmt5a Eif4e Fbxw11 Nploc4 Ybx1 Bsg Rpl32 Avpr1a Slc38a2 Akr7a3 Popdc2 S100a10 Gnb1 Rheb Ube2f Fam32a Smim7 Ptgr1 Nap1l4 LOC682398 Dennd5a Ephx1 Srsf5 Zwint
Arf4 Kcna2 Ntmt1 Phlda3 Fbl Hmga2 Map2k1 Fam111a Rnps1 Ube3c Plrg1 Canx Arl8b Zfp330 Gtf2b Sar1b Ube2z Emc6 Lyar Eif2s1 Txnrd1 Eif5 Tacr1 Akr1b15 Nop58
Psma4 Vps51 Klc1 Rpl29 Ifrd1 Mgst1 Nifk Rnf19a Smad4 Sertad1 Sec22b Polr1h Dot1l Slc25a3 Cldnd1 Gadd45a Nme1 Zfp598 Atg101 Ppp1r15a Ywhag Gnai3 Gclm Rpl35a Ywhah
Pum3 Nme2 Abcf1 Usp32 Mapk1 Golga7 Nup153 Ppa1 Ssr2 Ddit4l Tbce Cox5a Azi2 Rras2 Rps11 Rbm10 Hspa5 Tatdn2 Adprs Trir Hmox1 Mapk6 Rybp Cdr2 Chchd4
Eif5b-ps1 Ddx27 Atosb Kctd9 Bag3 Ddx24 Sdcbp Blzf1 Tmem39a Ppm1b Ciapin1

Down-regulated or lower (364):
Sorbs2 Cxxc5 Dus1l Hao2 Rnf130 Cstb Apoa1 Pecr Pdia5 Cxcl9 Adi1 Lias Ctsf Sdhb Comt UGT1A6 Yipf1 Vmp1 Tmem223 Abcb11 Tmem183a Apoa2 Nme3 C9 Ctsl
Lcat Tpt1 Cyp2c22 Slc39a8 Ndufa5 Snx5 Xylb Mif Sc5d Rnase4 Mrpl16 Rnf10 Psmb10 Mknk1 Sod2 Dgat2 Lsr Myo9b Mtarc2 Proc Hcfc1r1 Psme2 Urod Slc25a10 Itih4
Rack1 Pdlim1 Bola1 Rrp7a Mrpl18 RGD1564906 Orm1 Psmg1 Nipsnap3a Tent2 Nupr1 Prph Asgr1 Mal2 Cr1l Rpsa Gpnmb Babam2 Acaa2 Ddx6 C1qbp Acadl LOC100910973 Upb1 Oxsr1
Pawr G0s2 RGD1309362 Bkgd Rbbp7 Gstt3 Fbxw5 Pigr Asns Rab17 Gbe1 Pttg1ip Ccni Tbca Acta2 Ccl6 Vegfa Selenbp1 Serpina10 Pah Tceal8 Lamp1 Lyplal1 Plbd2 Serpina3n
Sptbn1 Cyp2c6 Cidea Sh3bgr Manba F10 Tmem14c Cebpd Trappc1 Smpd1 Acp2 Plaat3 Atp5mc2 Hrg Rnls Gabarap Abhd17c Cavin3 Tmem50a Msmo1 Tgm2 Park7 Selenop Psmb9 Pgap6
Rpl39 Tmem205 Cideb LOC120101643 Anpep Npm1 Ebpl C4bpb Acadvl Csrp1 Tmem147 Gc Enpp1 Cops6 Rpl6 Pnrc1 Cd302 Cd14 Col18a1 Rbp1 Arhgap8 Pon2 Arl6 Cdo1 Mpnd
Lhpp Selenow Itih3 Ndufb8 Slc66a3 Crb3 Lcn2 Wdr13 Dsp Pold4 Znrf1 Ube2l6 Echdc1 Tceal9 Snrpel1 Nit2 Slc2a2 Nedd4 Dstn Tm4sf4 Cd1d1 Tmpo Tspan3 Dars1 Mgat4b
Pacc1 Cyp2e1 Hmgn1 Mrfap1 Btbd2 Higd2a Vkorc1 Use1 Apcs Hmgn3 Dcakd Hsd17b6 Ctsc Wfdc2 Mrpl42 Txndc12 Hikeshi Rps10 Ninj1 Skic8 Tsc22d1 Hmg20b Cyb5a Khk C13h1orf115
Fgb Sorbs1 Cycs Pkdcc HSD3B Eci3 Gstm1 Eif4e2 Crot Ndufaf8 Myadm Urah Med25 Sult1a1 Tmem256 Churc1 C1s Babam1 Bcas2 Tmem176a Rpl10 Slc22a1 Mrps33 Spp2 Ccl2
Acad8 Glmp Irf7 Cnp Cnppd1 Pcbp1 Enpp3 Nrep Rhoc Cldn3 Lgals3 RGD1561181 Cxcl11 Irf2bpl F5 Acta1 Lurap1l Btf3 Gpm6a Ccdc47 Serping1 Fads1 Dram2 Vps25 Oxa1l
Casp4 Cpn1 Rps3a Mst1 Bri3 Rpl12 Lamp2 Gars1 Akr1d1 Shfl Nipsnap1 Hprt1 Tpm4 Grhpr Nsdhl Ugp2 Slc39a4 Gamt Dnpep Pdia3 RT1-Da Gda Nr2f6 Nr1h3 Clu
Cpb2 Aifm1 Cdh17 Palm2akap2 Hp Vtn Cd276 Serpinb9 Rtl8a C4bpa Bex3 Psme1 Mrps12 Atp6ap2 Pmpca Slc22a18 Tubb4b Nnt Cd63 Azgp1 Rps20 Agrn Vps9d1 Cyp3a18 Mrps35
Hnrnpk Vdac3 Uap1l1 Hspe1 Triobp Selenoh Atp6v1f Esd Rarres2 Rpl10a Pgk1 C2 Ndufs7 Stard7 Tagln Dhrs1 Tsen34 Havcr1 Cdc50a Maob Apoc1 Alcam Guk1 Cd74 Stap2
Atp5mc3 Comtd1 Dusp3 Stat3 Prelid1 Apoa5 Zfand6 Bcap31 Nfe2l2 Ca3 Pyroxd2 Itm2c Cp Ldhal1 Cnn3 Tagln2 Ppp1r14a Adtrp Dio3 Gmppa Rps19 S100a16 Adh1c Cisd1 Slc4a4
Depp1 Mrpl17 Plin3 Cdh1 Rras Naxe Selenof Skap2 Zfp36l1 Glul Copz1 Hadh Insig2 Rnf128
